Nevirapine_COLO 205
Homo sapiens, Harmonizome dataset Tahoe Therapeutics Tahoe 100M Perturbation Atlas

Nevirapine perturbation in COLO 205 cell line (Tahoe Therapeutics)

Set type: drug perturbation
Association: gene-drug perturbation associations by differential expression of gene following drug perturbation
Measurement: gene expression by RNA-seq

Increased expression (100):
GMDS, MGAT5, CHST11, MACC1, ARHGAP26, MSI2, PTPRJ, PCCA, TRIO, GNPDA1, DNAJC15, FNDC3B, LYZ, VCL, AGAP1, SLC2A1, NPSR1, ITGA6, PRKCA, SPATA13, EXT1, ERBIN, SIPA1L1, NKD1, ANKRD10,
IGF1R, MLPH, TSHZ2, NUP58, FNIP1, HCN1, ATP2C2, STS, SORBS1, TENT2, MAML2, ZCCHC7, GRIN2B, CTBP2, MBNL2, RSAD2, KDM6A, DSCAML1, ATXN1, MYH9, EPHB2, FUT8, RNF149, ITCH, AKAP13,
ZHX2, PDLIM5, TNRC6A, BCL2L1, BIRC6, LBR, HNRNPA3, RRM2, FARP1, TM4SF19, SAMD4A, ATP11A, CAMK1D, GPR107, INPP4B, NR6A1, STYXL2, MEF2A, PTK2, TBC1D8, PTPN12, CATSPERB, DDIT4, DENND1A, NEBL,
QSOX1, ARHGEF3, INTS6, FBXW7, PIP5K1B, EXOC4, AP3B1, PDS5B, MAP4K4, IFIT2, HSD17B12, CUX1, SREBF2, WAC, RAB6A, SLC20A1, NEDD9, RIGI, ZSWIM6, IARS1, CMIP, ARHGEF10L, CARMIL1, VOPP1, HELZ

Decreased expression (100):
- B2M (beta-2-microglobulin)
- TPT1 (tumor protein, translationally-controlled 1)
- HSP90B1 (heat shock protein 90 beta family member 1)
- GAPDH (glyceraldehyde-3-phosphate dehydrogenase)
- LCN2 (lipocalin 2)
- ZMYND8 (zinc finger MYND-type containing 8)
- ELF3 (E74 like ETS transcription factor 3)
- RPS6 (ribosomal protein S6)
- IFNGR1 (interferon gamma receptor 1)
- HLA-B (major histocompatibility complex, class I, B)
- EPSTI1 (epithelial stromal interaction 1)
- PDIA3 (protein disulfide isomerase family A member 3)
- DSCAM (DS cell adhesion molecule)
- RNF43 (ring finger protein 43)
- TXNIP (thioredoxin interacting protein)
- PABPC1 (poly(A) binding protein cytoplasmic 1)
- PTBP3 (polypyrimidine tract binding protein 3)
- NCKAP5 (NCK associated protein 5)
- LMO7 (LIM domain 7)
- P4HB (prolyl 4-hydroxylase subunit beta)
- PERP (p53 apoptosis effector related to PMP22)
- PRRC2C (proline rich coiled-coil 2C)
- GOLGB1 (golgin B1)
- RPL35A (ribosomal protein L35a)
- FTL (ferritin light chain)
- UBC (ubiquitin C)
- EPCAM (epithelial cell adhesion molecule)
- PTMA (prothymosin alpha)
- MT2A (metallothionein 2A)
- IFI27 (interferon alpha inducible protein 27)
- TMC5 (transmembrane channel like 5)
- IFI6 (interferon alpha inducible protein 6)
- C6orf132 (chromosome 6 open reading frame 132)
- DHRS3 (dehydrogenase/reductase 3)
- EIF1 (eukaryotic translation initiation factor 1)
- PARP14 (poly(ADP-ribose) polymerase family member 14)
- BPTF (bromodomain PHD finger transcription factor)
- RPLP1 (ribosomal protein lateral stalk subunit P1)
- DSTN (destrin, actin depolymerizing factor)
- RHOBTB3 (Rho related BTB domain containing 3)
- AHI1 (Abelson helper integration site 1)
- RPS8 (ribosomal protein S8)
- PKM (pyruvate kinase M1/2)
- STAT3 (signal transducer and activator of transcription 3)
- AKAP9 (A-kinase anchoring protein 9)
- ANKHD1 (ankyrin repeat and KH domain containing 1)
- CALR (calreticulin)
- TMSB10 (thymosin beta 10)
- NRIP1 (nuclear receptor interacting protein 1)
- RPS19 (ribosomal protein S19)
- RRBP1 (ribosome binding protein 1)
- WSB1 (WD repeat and SOCS box containing 1)
- RPL26 (ribosomal protein L26)
- RPL12 (ribosomal protein L12)
- ANKRD12 (ankyrin repeat domain 12)
- ENOX1 (ecto-NOX disulfide-thiol exchanger 1)
- IRF1 (interferon regulatory factor 1)
- MAN1A1 (mannosidase alpha class 1A member 1)
- IRS2 (insulin receptor substrate 2)
- CPEB4 (cytoplasmic polyadenylation element binding protein 4)
- RPL11 (ribosomal protein L11)
- RPL23 (ribosomal protein L23)
- RPS27 (ribosomal protein S27)
- RPL34 (ribosomal protein L34)
- SRRM2 (serine/arginine repetitive matrix 2)
- TC2N (tandem C2 domains, nuclear)
- MPHOSPH8 (M-phase phosphoprotein 8)
- POLR2A (RNA polymerase II subunit A)
- LUC7L3 (LUC7 like 3 pre-mRNA splicing factor)
- GCLC (glutamate-cysteine ligase catalytic subunit)
- IL20RA (interleukin 20 receptor subunit alpha)
- DSPP (dentin sialophosphoprotein)
- RPL19 (ribosomal protein L19)
- ARL6IP1 (ARL6 interacting reticulophagy regulator 1)
- RPS3 (ribosomal protein S3)
- EGLN3 (egl-9 family hypoxia inducible factor 3)
- ENO1 (enolase 1)
- LRCH1 (leucine rich repeats and calponin homology domain containing 1)
- KRT19 (keratin 19)
- RPS12 (ribosomal protein S12)
- TOP2A (DNA topoisomerase II alpha)
- MINDY2 (MINDY lysine 48 deubiquitinase 2)
- MYO1E (myosin IE)
- ASPH (aspartate beta-hydroxylase)
- OARD1 (O-acyl-ADP-ribose deacylase 1)
- GCC2 (GRIP and coiled-coil domain containing 2)
- DNAJC3 (DnaJ heat shock protein family (Hsp40) member C3)
- RPS13 (ribosomal protein S13)
- PHF3 (PHD finger protein 3)
- BICRAL (BICRA like chromatin remodeling complex associated protein)
- RBM25 (RNA binding motif protein 25)
- STAT1 (signal transducer and activator of transcription 1)
- SFTPA2 (surfactant protein A2)
- TPR (translocated promoter region, nuclear basket protein)
- ACTR2 (actin related protein 2)
- TSC22D1 (TSC22 domain family member 1)
- SEC62 (SEC62 preprotein translocation factor)
- PDIA4 (protein disulfide isomerase family A member 4)
- APLP2 (amyloid beta precursor like protein 2)
- N4BP2L2 (NEDD4 binding protein 2 like 2)
